Set: CAMSAP2
Species: Homo sapiens
Database: Harmonizome dataset CM4AI KOLF21J CRISPRi Gene Perturbation Atlas
Description: calmodulin regulated spectrin-associated protein family, member 2.  (NCBI Entrez Gene Database, 23271)
Set type: gene perturbation
Association: gene-gene perturbation associations by differential expression of gene A following perturbation of gene B
Measurement: gene expression by RNA-seq

Increased expression (306):
PYGO1, FERMT3, PHETA1, EPHA8, C16orf96, CRYGS, CYB561D2, FAM43A, H3C13, CLPSL1, MGAM2, TSLP, PRCD, RAG1, TNFSF15, KCNJ9, LUZP2, DNAJC22, C22orf15, ZDHHC1, GDF5, LAMA3, PKP1, NBPF8, CLCN4,
GFRA1, HAPLN1, HAPLN2, KRT8, ZFP28, PITPNC1, SNPH, OAS3, RTBDN, KCP, TRAF2, SH3RF3, TLR5, NMBR, SLITRK3, ACTR3C, NIBAN3, TGM2, FAM229A, OR52H1, ALKAL1, TCF24, SLC29A1, KIAA1191, GALNT8,
CST11, AKAP6, CFAP74, KLHL34, RNF151, ERAS, PDE6A, RHOBTB2, RHOXF2B, GGNBP2, PDILT, HLX, COL4A6, CFL2, HRH4, GRHL3, TNFRSF13C, TXLNB, PKD1L1, SCARB2, CRISP2, EPHX4, GSTM2, SLC22A13, APOA2,
NOL3, OLIG3, FNDC7, GABRA1, TNFSF13, GPR20, HYAL3, VWA5B2, PCDHB7, SARAF, FGF23, TP73, AKAP14, BMF, LIPN, PRMT8, PRELP, BTK, MAGEA2, MUC6, ATG9A, GFRA3, MID2, TEKTL1, LMNTD2,
TRIM34, ZSCAN32, PAPOLB, PROC, GCK, ASB9, GC, TSPAN8, TYW1, LY6K, IMPG1, C4orf50, MROH5, SAPCD1, PCDHGA9, FAAH, CPNE8-AS1, RPS21-DT, MTNAP1, NPIPA6, LOC124903233, INSYN1, CTXND1, GSTT4, ITPRID1,
MPIG6B, WDR97, TRARG1, MINAR1, GNGT2, POU2F3, SOAT2, OVOL3, COL6A6, ACTA1, C3orf80, MAG, FCSK, NXPE3, CRLF2, IRF8, IRF4, IRF7, PCDHA1, CAPN14, ACOT6, HBQ1, NAA30, MAPDA, BEST1,
MMD2, PNPLA1, PLEK2, C9, GTSF1, PLB1, BARX1, GSC, CCR8, KCNT1, ESR1, ARHGEF38, RUNX3, IZUMO4, CEP19, CMTM5, DGCR6, PHGDH, ADAM7, BUD13, NIPAL4, CD53, C2CD4D, PHF1, PCDHGA1,
LMOD1, LYL1, ISL1, IL11, THBD, CXCR5, OR2V2, C11orf91, FEZF1, LRRC36, DLEC1, SEMG1, TSNAXIP1, RSAD2, CLIC5, CNPY4, DENND4B, GRIN1, DYDC1, CERS3, GSTT2B, ACTC1, EMILIN3, LRRK2, NTF4,
RBBP8NL, LGALS14, C1orf105, INSL6, FAIM2, ADGRL4, AMER1, SERPINB4, KCNA7, OTP, PYY, GBX1, CXorf58, TTC22, CDH24, PSG8, PENK, IGF1, PTH2R, HLA-DQA1, FANK1, HERC1, ABCB1, LY96, RBM20,
RASL11A, ANKRD53, SCNN1D, HTR1B, SPHKAP, VAV1, NPM2, ZKSCAN1, HCRTR2, CYP26A1, PTGS1, CLCN1, OR4D9, CYP27B1, OVCH1, ETV7, AIPL1, HSPBAP1, ABCA2, HIC1, RBPMS2, ATG4A, SPAG8, B3GNT8, HBZ,
LRRC66, REN, TRPV2, PPT2, PTGER1, HCST, RGPD3, OR51L1, CRX, DLX4, PHYHIPL, LRRIQ4, LONRF2, CDKN1C, KCNRG, TLDC2, CNTN2, MIXL1, GABRG3, TEX36, TMPRSS13, LRRC31, ANKRD7, RTN4RL1, SLC51B,
EPN3, ALDH2, DEFB134, MGAT1, VTCN1, PSORS1C1, ERP29, FOSB, SPDYE2B, MMEL1, ANGPTL3, SGCG, PRSS22, ELMOD1, DHRS2, GPT, NOXRED1, FXYD2, LKAAEAR1, LPL, MMP10, POPDC2, DCAF16, ZNF613, RETREG1,
MUL1, ATP8A2, TLL1, FBXO45, GPR39, SLC25A32

Decreased expression (139):
PRAG1 ABCD4 MAN2B2 KITLG FAM24B ENPP6 OR6A2 GUCA1B PLA2G4B MATN4 ARMH1 ADAMTS9 PPP1R1B CRB1 CORIN C16orf86 CDKN1A ABI3BP SPOCD1 ADAM33 LRRC55 CCDC60 ANKRD40 ATOX1 RGPD1
C2 ELFN1 ARMC5 ZNF600 MYZAP ZNF383 FLRT3 ZNF446 MAP2K6 LYPD1 ADGRD2 HSD17B2 CCDC200 BEST2 NKAIN2 DMRTA1 GUCA1A MRS2 PSAP EXOC2 RMND5B CAMKK2 PLEKHO2 TMC5 CCDC85A
USF1 DNAH7 IQCJ MBTPS1 KAT8 FLACC1 GRAMD2A DPEP1 PANK4 CYB5D1 PCBP3 SETDB1 FARP1 AASS CCDC12 AP1G2 SCAND1 ZNF502 ATP5PB MON1A COLEC11 STMN2 KCNQ3 FKBP2 NEK10
DPAGT1 SCART1 CHCHD1 FOXN2 CALB2 PHF21A CNKSR1 PDE2A PHYHIP SATL1 KCNMA1 ARNT2 AMIGO1 IBA57 CBX1 LOC728743 MCL1 BHMT ZNF658 CD247 B9D2 AFF3 KLC1 OSGEPL1 HELZ
DAB1 RORA SLC27A5 LPAR6 FAM117B TCEAL3 RPRD2 ZNF395 RNF32 HACL1 XPO7 WHAMM CEBPD G6PC3 SPTLC1 ARHGEF25 ARL6IP1 NISCH PAQR4 MRPL23 AP1S3 CAMSAP2 WIPI1 RHBDD1 RAB1B
PCED1B KLHL4 RANBP3 SLC9A5 CELSR3 BORCS7 NDUFS5 LAP3 MLLT10 NRG3 UBL7 TBCCD1 SLC1A6 PLBD2
